Pou5f1 KD mouse GSE56853 sample 1336
Mus musculus, Enrichr library Gene Perturbations from GEO

Study: GSE56853
Set type: genes differentially expressed after knockdown, knockout, mutation or overexpression of the named gene
Resource: http://www.ncbi.nlm.nih.gov/geo/

Up-regulated or higher (399):
Smpd1, Tmem163, Cers2, Ca4, Atf3, Tmem245, Prickle1, Col1a2, LOC100505087, Dner, Ca2, Adam9, Arhgap21, Hmox1, Phactr1, Pth1r, Alcam, Gadd45g, Dusp9, Cyp26a1, S100a6, GM3601, Lix1, Bbx, Rasd1,
Hjurp, Gpr137b-ps, D1Ertd75e, Capn2, D530037H12Rik, Igf2os, Reep3, Id3, Gpc3, Reep5, H1f2, Acta1, Ralgds, Slc16a6, Itgb5, Lxn, Hmgb3, Col4a1, Limch1, Ncmap, Clu, Cpeb2, Itga6, Plpp3, Rhox9,
Slc22a23, Ankrd44, Kitl, Nmb, Hoxc8, Ptpn9, Snx9, Slc30a1, Cdx2, Ptgs2, Igf2r, Smad6, Amfr, Hoxb13, Ctsd, Tshz1, Fabp5, Cald1, Jun, Slc6a14, Tor1aip1, Dsc2, Procr, Flnc, C79468,
Plat, 2810043O03Rik, Col4a2, Mfge8, Gata6, Pkdcc, Gjb3, Fam43a, Man2a1, Pparg, Smyd2, Sh3glb1, Taf7l, Esx1, Slc25a20, Nrp2, C78878, Cbln1, Pmp22, Rflnb, Tfpi, Cldn3, Gpc1, Arap2, Sh3bp5,
C77405, Cpd, Apcdd1, Fhl1, Phc2, Myo5b, Tpm1, Fbp2, F3, Mt1, Tgfb2, Tnfrsf12a, Plet1, Slc40a1, Sfmbt2, Prmt2ip, Tmed3, Flvcr2, Cda, Scap, Bhmt2, Stard10, Cln6, Rab26os, Ckb,
Tmem51, Anxa3, Tbc1d8, Rcbtb2, Gadd45b, Wnt6, Unc5b, Tlr2, Morc4, Errfi1, Serpinh1, Gbp2b, Prss23, Nxf7, Rnf103, Serping1, AI503316, Tagln, Ccdc25, B2m, Serpinb9h, Tpbg, Rdh10, Parp4, Cidea,
Lgals1, Kif21a, Rbp1, Serpinb9, Tnnc1, Klf7, Rai1, Klhl13, Cryab, Cnn2, Usp17la, Slc46a1, Chst11, Rbm39, Ctsb, Dmkn, Gata3, Mgat4b, C79242, Flnb, Pdlim2, Podxl, Plk2, Cdc42ep1, Med12l,
D7Ertd143e, Cyp1b1, Selenon, Fthl17-ps1, Dsp, Serpinb9b, Kifc5b, Pdpn, Vamp8, Nppb, Pnliprp2, St8sia1, 4833441D16Rik, Ets1, 2700079J08Rik, Gm4802, Eif1ad6, Cited1, P2rx4, Creg1, Amotl2, P4ha2, Phlda3, Arl4c, Ly6a,
Creb3, Zdhhc2, Lpp, Rell1, Pam, Phlda1, H19, Serpine2, Nrip1, Samd4, Mogat2, Fgfr1, Slc2a1, Id2, Zfp202, Krt18, 3110053B16Rik, Krt8, Cmtm3, Frzb, Crim1, Msx2, Golm1, Perp, Clcn5,
Cdcp1, Rbms1, Ptprz1, Zmynd8, Hs6st1, Dll3, D9Ertd306e, Wls, Tusc3, Phldb2, Marveld2, Gyg1, Snhg11, Lcp1, Nrk, Sct, Dynlt3, Clcn4, Ly6c1, St3gal5, Tpm4, Irx3, Dkkl1, Gbp2, Itih5,
Igf2, Calcoco2, Bpnt2, Tspan12, C80425, Akap9, Magt1, Gramd1a, Parva, Tnnt1, Tmprss2, Aqp3, Peg3, Ak4, Myh9, Cdkn1c, Col11a1, Fgfr2, Tead1, Meis1, Fgfbp1, Cdh2, Tfap2c, Pygl, Eomes,
Cxcl16, Prss8, Neat1, Rhob, Plac1, Mep1b, Spats2l, Dmgdh, Chdh, Krt7, Ssbp3, Anxa1, Slc27a3, Slc30a2, Hmga2, Trio, Galnt1, H4c2, Selenos, Sox21, Serpine1, Sparc, Slc43a3, Psap, Cldn4,
Id4, Krt19, Fbxo21, Hacd1, Farp1, Serpinb9g, Rhou, Ccn2, Cldn7, Nefm, Fhl2, Actc1, Gprc5c, Snord47, Fgg, Cebpb, Csrp1, Eif4g3, Irs2, Peg10, Efnb2, Thbs1, Mt2, Mbnl3, Gpx8,
Specc1, Lrrc8c, Gsn, Tacstd2, Slc25a24, D2Ertd93e, Ptgr1, Dbndd2, Eps8l2, Hip1, Ovgp1, Vnn1, Tspan9, Cep350, Malat1, Cxcl10, Acsl4, Patj, Parm1, Stard8, Tmem9b, Myh7, Asb9, Fabp3, Plin2,
Il10rb, Cyp1a1, Snx14, Sdc4, Sgce, Acta2, Efnb3, Tm6sf1, Bhmt, Nfkbiz, Zfp386, Zfp703, Tnnt3, Myl9, Rhox5, Col5a2, Slc2a3, Bmp2, Tcim, Wnt5a, Tdrd7, Rgcc, Gal, Tmem37, Lclat1,
Pdzrn3, Hbegf, Fam13b, Cyp7b1, Rhox6, Elovl1, Klf6, Bmp8b, Cmtm8, Tinagl1, Chpt1, Rnf128, Ccn1, Slc30a4, Susd6, Anxa5, Gjb5, Tubb6, Cbx4, Plaur, Lrp2, Tax1bp3, Dkk1, Sfswap

Down-regulated or lower (201):
Ttpa, Ifitm3, Vash2, Gm14434, BC028528, Sox12, Camkv, Cdyl, Uchl1, Pdgfc, Zbtb12, Grtp1, Tdh, Schip1, Apobec3, Ndrg2, Lrriq4, Clmb, Ier2, Myb, Mcf2, Tm4sf5, Ifit2, Tnfsf13, Gpx2,
Eps8, Pou5f1, Gfpt2, Klhl24, Slc27a2, Morc1, Vegfc, Tex14, Aoah, Gpt2, Gbx2, Foxp1, Arhgef3, Trps1, Hal, Hopx, LOC100504708, Epop, Itpka, Cradd, Pald1, Fam169a, Epas1, Armcx1, Dnase2a,
Calb2, Fhod3, Prdm5, Fez1, Gpsm3, Gng3, Ccdc106, Klk1, Helb, Zic3, Phc1, Ltbp4, Slc47a1, Ephx2, 1700097N02Rik, Tcea3, Tmem47, Cdhr1, Snta1, Zcchc10, Ubr7, Bnipl, Mkrn1, Aplp1, Tcl1,
Hmces, Tnfsf11, D1Pas1, Kdm4c, Dipk2a, Cth, Ell2, Trim2, En2, Klhl7, Psma8, Sinhcaf, Celf4, Irag2, Zfp62, Mid1ip1, Socs2, Glul, Tgm1, Nr0b1, Catsperz, Csad, Gap43, Sap30, Egr1,
Zfp423, Adam23, Zp3, Vat1, Slc66a2, Slc24a1, Pitpnc1, Rad51c, Stat4, Rerg, Dennd11, Actn3, Cox6b2, Rpl39l, Gtsf1l, Apoe, Lrrc2, Fah, Rimklb, Gas2, Hck, Efhd1, Serpinb6c, Acer2, Stk26,
Stmn2, Pycr1, Tspan5, Sema4a, Shisa2, Pde9a, Lefty1, Akr1b1, Fetub, Smarcd3, Calca, Pdcl2, Sh3gl3, Vwf, Fcgr2b, Prps2, Smarca1, Rmnd5b, Ntn1, Nphs1, Dab1, Mras, Sgk2, Dmc1, Septin1,
Fgf17, Akr1b8, Jam2, Six1, Qprt, Pola1, Klf2, N4bp3, Zic5, Camk1d, Polr3gl, Fgf15, Sfrp1, Rasgrp2, Ina, Zcchc3, Kdm2b, Mtss1, Anxa11, Fut9, Crabp1, Trim37, Timm8a2, Neurod1, Crmp1,
Flywch2, Kat2b, Pla2g1b, Mov10, Ccnd2, Tekt1, Trf, Plekhf1, Tuba4a, Slc7a3, Chac1, Cbr3, Inhbb, Zfp296, Zbtb8a, Mia, Pla1a, Dpysl3, Dapp1, Skil, Ppp1r1a, Pmel, Prdm1, Camk2b, Parp12,
Nodal
